Set: LRRC3
Organism: Homo sapiens
Source: Harmonizome dataset CM4AI KOLF21J CRISPRi Gene Perturbation Atlas
Set type: gene perturbation
Association: gene-gene perturbation associations by differential expression of gene A following perturbation of gene B
Measurement: gene expression by RNA-seq
leucine rich repeat containing 3.  (NCBI Entrez Gene Database, 81543)

Increased expression (220):
SBK3, TCHH, CCNB3, MYBPC3, OR10A4, OR2AG1, MUC5B, HBA1, FOXR1, OR2J2, PGBDF, HORMAD1, GJA4, SIX3, COL20A1, SOX1, HTR6, SLC6A4, OR1A1, NDST4, TMEM151A, PAX6, FOLR3, TUBB8, NPIPA8,
WNT8B, MYL4, ABCA6, GPAT2, UBASH3A, TMEM132C, STAP1, GPR78, ADAT3, SHE, FHL5, RFPL3, PTGFR, CYP4F12, TNS4, LCN12, F9, F2, GATA5, R3HDML, NTRK2, DRC5, FIMP1, MLN, NEURL3,
SMPX, OR1C1, DOK2, OSTN, PCDHGC4, ABCB11, KRT80, MYH7, ZNF593OS, CTXND1, H2BW2, SPDYE9, PLPP4, PTH1R, YIPF7, LTB4R2, TAS2R60, ASIC4, PABPC1L2B, C6, AKR1D1, EDAR, TRIM67, LOC124901449, MTNR1B,
KLHL33, NKX2-5, LIPK, RS1, HPR, ANXA10, CLEC17A, OBP2A, S100G, CCR7, PIWIL1, OR2AT4, MSX2, TMEM235, LDHAL6B, EFHB, NXNL1, NUPR1, SLC22A24, RNF225, RAB40AL, KLK15, COL6A5, EGR3, ZNF843,
KLK2, ENTPD8, FIBIN, SLC6A13, CTAGE15, POF1B, SERPINB11, HHLA2, DEFB107B, C2orf66, TBC1D10C, WFDC6, SPATA3, RELN, CWH43, GSC2, DEFB135, ROS1, PHGR1, OPTC, SLC17A3, EVI2A, OR52N2, NLRP14, CYP2D6,
IBSP, CTSW, TBX1, C8G, IL9R, TPPP2, NKX6-1, NR5A1, PRSS33, PRH2, PENK, PHOX2A, POTEF, NACA2, BANF2, ZNF366, APOB, PMP2, TCN1, TCF21, CALML6, ACTR3C, TICAM1, ANKRD33, CD8B,
POU3F2, APOL1, MAGEA2B, APLNR, VWC2L, NEUROD2, DBH, OR56A4, SERPINC1, LCNL1, NNMT, CDCP2, RSAD2, SCARF1, DDX52, TAF1B, TTC9C, NAA35, BTBD7, CIROZ, PMM1, IRF3, MTSS2, RELL2, ENKD1,
SLC22A14, GPR20, PDE6G, TOPBP1, CCDC127, CD276, SLC5A3, VAV3, MYO18B, RGS5, SMARCAL1, TPH1, JSRP1, ABHD5, ALOX5, MPP1, SLU7, LRRTM3, SS18L2, KHDRBS2, SCARA5, EGR2, P2RX1, ZFP69, ZNF697,
USP47, CDH24, TBX15, PTK6, DPP9, BICDL1, ALDH6A1, ZMYND8, SEH1L, RBM15, ADGRE2, ABITRAM, LDLRAP1, IGFBPL1, ELMOD2, CLDND1, TTC5, PPP1R15B, ZHX1, FAM241A

Decreased expression (103):
- H4C14 (H4 clustered histone 14)
- CNTNAP4 (contactin associated protein family member 4)
- C3orf22 (chromosome 3 open reading frame 22)
- CCDC38 (coiled-coil domain containing 38)
- ABCC11 (ATP binding cassette subfamily C member 11)
- C12orf42 (chromosome 12 open reading frame 42)
- EMCN (endomucin)
- CORO6 (coronin 6)
- A1CF (APOBEC1 complementation factor)
- GH2 (growth hormone 2)
- PCDHGB1 (protocadherin gamma subfamily B, 1)
- TMEM176A (transmembrane protein 176A)
- CX3CL1 (C-X3-C motif chemokine ligand 1)
- GABRB2 (gamma-aminobutyric acid type A receptor subunit beta2)
- CCDC163 (CCDC163 homolog)
- PNLIPRP1 (pancreatic lipase related protein 1)
- MLANA (melan-A)
- HSPB6 (heat shock protein family B (small) member 6)
- MIA (MIA SH3 domain containing)
- GZMM (granzyme M)
- PCDHB11 (protocadherin beta 11)
- PRH1-TAS2R14 (PRH1-TAS2R14 readthrough)
- PCDHA5 (protocadherin alpha 5)
- SLC35D3 (solute carrier family 35 member D3)
- EDN3 (endothelin 3)
- CAMK2B (calcium/calmodulin dependent protein kinase II beta)
- SVOP (SV2 related protein)
- ZCCHC12 (zinc finger CCHC-type containing 12)
- LRRC3 (leucine rich repeat containing 3)
- POGK (pogo transposable element derived with KRAB domain)
- GPR62 (G protein-coupled receptor 62)
- DAPL1 (death associated protein like 1)
- PCDH20 (protocadherin 20)
- GJC2 (gap junction protein gamma 2)
- DZIP1L (DAZ interacting zinc finger protein 1 like)
- MRPL22 (mitochondrial ribosomal protein L22)
- TMEM160 (transmembrane protein 160)
- FABP5 (fatty acid binding protein 5)
- TIMM17A (translocase of inner mitochondrial membrane 17A)
- LOC124902694 (uncharacterized LOC124902694)
- BAX (BCL2 associated X, apoptosis regulator)
- TTC9 (tetratricopeptide repeat domain 9)
- OCEL1 (occludin/ELL domain containing 1)
- EXOC8 (exocyst complex component 8)
- RAP2B (RAP2B, member of RAS oncogene family)
- SSC5D (scavenger receptor cysteine rich family member with 5 domains)
- FAM110D (family with sequence similarity 110 member D)
- CD248 (CD248 molecule)
- ADAM33 (ADAM metallopeptidase domain 33)
- GNRH1 (gonadotropin releasing hormone 1)
- COL6A6 (collagen type VI alpha 6 chain)
- ZNF786 (zinc finger protein 786)
- HDAC3 (histone deacetylase 3)
- ZNF224 (zinc finger protein 224)
- CADM1 (cell adhesion molecule 1)
- C2CD5 (C2 calcium dependent domain containing 5)
- WNK4 (WNK lysine deficient protein kinase 4)
- LY75 (lymphocyte antigen 75)
- SVEP1 (sushi, von Willebrand factor type A, EGF and pentraxin domain containing 1)
- KCNK7 (potassium two pore domain channel subfamily K member 7)
- SULT1C4 (sulfotransferase family 1C member 4)
- AKAP14 (A-kinase anchoring protein 14)
- RAB19 (RAB19, member RAS oncogene family)
- IGFBP3 (insulin like growth factor binding protein 3)
- ALPK2 (alpha kinase 2)
- HINFP (histone H4 transcription factor)
- NKAIN1 (sodium/potassium transporting ATPase interacting 1)
- CPNE5 (copine 5)
- DNAJC28 (DnaJ heat shock protein family (Hsp40) member C28)
- SLC41A2 (solute carrier family 41 member 2)
- ZNF652 (zinc finger protein 652)
- CD53 (CD53 molecule)
- STEAP1B (STEAP family member 1B)
- DYNLT3 (dynein light chain Tctex-type 3)
- SHISA2 (shisa family member 2)
- LRIG2 (leucine rich repeats and immunoglobulin like domains 2)
- KCNS3 (potassium voltage-gated channel modifier subfamily S member 3)
- STK16 (serine/threonine kinase 16)
- CTSK (cathepsin K)
- NCF2 (neutrophil cytosolic factor 2)
- TNFRSF19 (TNF receptor superfamily member 19)
- CSGALNACT1 (chondroitin sulfate N-acetylgalactosaminyltransferase 1)
- PDP1 (pyruvate dehydrogenase phosphatase catalytic subunit 1)
- EDF1 (endothelial differentiation related factor 1)
- AFDN (afadin, adherens junction formation factor)
- TRAF3 (TNF receptor associated factor 3)
- PPP1R36 (protein phosphatase 1 regulatory subunit 36)
- CENPS (centromere protein S)
- GNG10 (G protein subunit gamma 10)
- IPO4 (importin 4)
- ATP23 (ATP23 metallopeptidase and ATP synthase assembly factor homolog)
- UNC50 (unc-50 inner nuclear membrane RNA binding protein)
- THSD4 (thrombospondin type 1 domain containing 4)
- DCST2 (DC-STAMP domain containing 2)
- TSPAN5 (tetraspanin 5)
- ELMO2 (engulfment and cell motility 2)
- TENT4A (terminal nucleotidyltransferase 4A)
- CNDP2 (carnosine dipeptidase 2)
- HIGD1B (HIG1 hypoxia inducible domain family member 1B)
- INO80D (INO80 complex subunit D)
- GPC4 (glypican 4)
- CMTM6 (CKLF like MARVEL transmembrane domain containing 6)
- RIPK1 (receptor interacting serine/threonine kinase 1)
